Gene set: Brucella S19 Mhc-I Mhc-Ii GSE121040 1
Species: Mus musculus
Database: Enrichr library RNAseq Automatic GEO Signatures Mouse
Study: GSE121040
Set type: genes differentially expressed between conditions of a GEO RNA-seq study

Up-regulated or higher (250):
Ackr1 Acot1 Acyp2 Add2 Aldh1a7 Ank Anln Apol11a Apol7c Apol7e Apol8 Arl6ip6 Art4 Atg4a Aurka Bag2 Banp Brpf3 Bsdc1 Ca2 Calcrl Capza1 Cat Ccdc148 Ccdc92b
CCL21C Ccna2 Ccnd1 Ccne2 Cd209b Cd24a Cdc42ep3 Cdh11 Cep76 Chac2 Chek1 Chordc1 Cip2a Col3a1 Cpox Crkl Ctse Cxcl13 Dcaf6 Cr2 Depdc1a Dhx15 Diaph3 Dmtn Dnaja1
Dnaja4 Dnajb4 Dynll1 Dyrk3 Ect2 Eef1e1 Eif2s3x Eif3j1 Emilin2 Endod1 Epb42 Fam111a Fam117a Fam167a Fbln5 Fbxo30 Fhdc1 Fignl1 Flacc1 Fn3k Gclc Gdpd1 Gm13835 Gm15163 Gm15459
Gm2026 Gm4353 Gm5436 Gm5898 Gm6206 Gm7336 Gm9531 Gm9722 Gm9762 Golph3 Golph3l Gpsm2 Grap2 Gypa Hace1 Hemgn Hmmr Hs6st2 Hspa4l Hsph1 Ift140 Igfbp3 Ighm Ighv2-9-1 Igkv14-126
Igkv8-16 Igkv8-24 Iglv2 Inhca Ints8 Ipo7 Itsn1 Kdm5c Kdm6a Khdrbs3 Kif18a Kif23 Kif5b Klf1 Klhl25 Knl1 Kpna1 Kpna3 Lysmd3 Macir Map4k5 Marchf3 Marchf8 Marco Mfge8
Mgll Ms4a1 Mtfr1 Mthfd2 Mxi1 Nacad Narf Ncoa4-ps Ncr1 Nedd4 Niban3 Nipa1 Ear2 Nup160 Nup58 Odc1 Orc1 Otub2 Pabpc4 Pank3 Pcna Pdzk1ip1 Pheta2 Pip5k1b Plk4
Pnp Pnp2 Pnpo Pola1 Polh Postn Ppme1 Ppp1ccb Ppp2r1b Ppp2r5b Prc1 Prkar2b Prps1l3 Prxl2a Ptdss2 Rab3il1 Rab5a Rad23a Rb1 Rb1cc1 Rbm14 Rdh10 Rdx Rffl Rfx2
Rgcc Rgs13 Rlig1 Rnf212 Rpe Rps3a3 S1pr1 S1pr3 Samd11 Samd9l Scoc Scrn3 Sec14l2 Sec62 Serinc1 Sgk3 Sgo2a Sh2d4a Sh3tc2 Sh3yl1 Siglec1 Slc16a10 Slc25a21 Slc25a24 Slc28a2
Slc39a8 Slc43a1 Slc4a3 Slfn14 Smarca5 Smc2 Snx22 Sowaha Sp3 Spib Spire1 Stradb Suox Taf6 Tal1 Tcea1 Tcp11l2 Tfrc Thbs1 Timd4 Tmcc2 Tmed5 Tmem123 Tmem33 Tmod1
Tmod3 Tom1l1 Top1 Tra2a Traf4 Trim10 Trim59 Tspan8 Ttc9c Tubb1 Ubxn2a Ubxn2b Uhrf2 Umad1 Uros Usp15 Usp25 Usp45 Wfdc17 Xpo7 Zbtb35 Zfand6 Zfp800 Zfpm1 Zrsr2-ps1

Down-regulated or lower (250):
Gemin4, Ncald, Klrb1b, Tapbp, Il3ra, Trpm2, Egln2, Egfl7, Sult1a1, Tacstd2, Sytl3, Bcl2l15, Wscd1, Iigp1, Hcst, H2-Q7, Eomes, Sapcd2, Oasl2, Ighv1-80, Apol7b, Pdk4, Hemk1, 9430038I01Rik, Zfp36l2,
Cd300lf, Dnah14, Gsta3, F830016B08Rik, Cyp4f13, Sik1, Erdr1x, Rps6kl1, Cox4i2, Snhg16, Gadd45g, Tap2, H1f3, C1qtnf4, Actr3-ps, Sfrp4, Cd160, H2-Q4, Gimap7, Rpgrip1, Il12rb1, Kif5c, Pcna-ps2, Pex11a, Hlcs,
Gzmm, Ighg3, Gm12250, H2-DMa, Il15ra, Nlrc5, Serpina3g, Tmem106a, Lime1, Nkg7, Ppp2r3d, Zfas1, Samhd1, Fgl2, Gm8369, H3c10, Nmi, Csrnp1, Coro2a, Ighg1, Fkbp5, Mt2, Patj, Plxnb1, Cfap410,
Acod1, Gm5617, Spon1, Pafah1b3, Inafm1, Tgtp1, Spo11, Fxyd6, Tgfbi, Tmem203, Igkv10-94, Pdcd1, Ccl21f, Tk2, Kdm5d, Batf2, Cd8a, Tap1, Sdhaf1, Ighv1-82, Rp9, Saa3, Trbc2, Igkv10-96, Dcaf15,
Cxcl9, Cd7, Slpi, Socs1, Trgc2, Hyi, RP24-560O24.2, Gm44973, H2-Q6, Trafd1, Ly6i, Per1, Eaf2, Sil1, Ighg2c, Ptgs2, Isoc2b, Zbp1, Gdpd3, Ccdc24, Tmem219, Gbp6, Gm20708, H2-DMb1, Gvin2,
Ptpn18, Stoml1, Ccl4, Vmn1r65, Rdh9, Gm4841, Iigp1c, Kctd2, H1f0, Podnl1, Trex1, Haghl, Ifng, Junb, Gbp2, H4c18, Pik3ip1, Tgtp2, Lat, Cd3d, Dnajc15, Scand1, Ifi204, Zap70, Ctsw,
S1pr5, Stat1, Parp10, Ifi47, Ms4a6d, Ubd, Tbc1d16, Pam16, Nr4a2, Nmb, Mt1, 1700048O20Rik, Tnnt3, Insl6, Slc2a6, Crtam, Skap1, Igkv3-12, Carinh, Il18rap, Gm13237, Gm12185, Uty, Ccl8, 4921509O09Rik,
Tsc22d3, Tmem38b, Msto1, Gbp4, Il18bp, Batf3, Pik3r6, Igkv3-10, 1500011B03Rik, Ighg2b, Wars1, Psmb10, Mid1, Sh2d1a, Apol6, Rps27a-ps3, Cirbp, Cd300c2, Smpdl3b, Accs, Ly6m, Mettl23, Calhm6, Gsdmd, BC029214,
Trbc1, Tlr13, Klre1, Tubb3, Cd3g, Klrd1, Fcrl6, Tapbpl, Psmb9, Ddx3y, Cmc1, Lst1, Rnf26rt, Pirb, H2-T23, Gm15772, Ldhd, Aif1, Socs3, Il1b, Ighv14-4, Serpina3f, Eif2s3y, Klri2, Apol10a,
Klrg1, Ccl5, Defb52, Tmem192, H2ac18, Fcgr4, Cxcl11, Gm11400, Sectm1a, AC125149.3, Igkc, Trdc, Irf1, Pdilt, Sdc1, Mtg1, Cnbd2, Lag3, Cdh23, Kank3, Yipf2, Sema3f, Sema4a, Lilrb4b, Ier2
